Gene set: Ethylene Glycol-3525 mg/kg in Water-Rat-Kidney-1d
Species: Rattus norvegicus
Database: Enrichr library DrugMatrix
Set type: genes differentially expressed in rat or human cells and tissues after a compound
Resource: https://ntp.niehs.nih.gov/drugmatrix/

Up-regulated or higher (371):
Aadat, Abca2, Acaa1b, Acadm, Acox1, Acsm2, Acss2, Acta2, Acyp1, Adh1c, Adhfe1, Adora3, Adra1b, Adtrp, Agrn, Agxt2, Ak3, Akr7a3, Akt2, Aldh6a1, Apcs, Aqp4, Aqp7, Arhgap8, Arid2,
Arl1, Aspg, Atp1b3, Atp5f1c, Atp5f1d, Atp5mc1, Atp5mf, Atp5pb, Atp6ap2, Atp6v0e2, Atp6v1f, Baat, Bach1, Bag1, Banf1, Bcas2, Bdh2, Bsg, Btf3, Bzw1, C1h9orf85, C1qbp, C5h1orf210, Ca2, Calm3,
Calml4, Capn15, Ccs, Cct2, Cd36, Cd63, Cd74, Cdc42, Cdo1, Cela1, Cert1, Ces1c, Cfl1, Chdh, Chordc1, Chpt1, Chst10, Cib1, Cisd1, Clta, Cltc, Cltrn, Clu, Cnpy3, Col4a1,
Col6a3, Cops9, Cox5a, Cox7a2l, Cox7b, Cp, Cpq, Cpt1a, Crtap, Cryab, Crym, Csad, Csde1, Csrp1, Cstb, Cth, Ctsd, Cubn, Cxcl12, Cyp1a1, Ddx27, Ddx6, Decr1, Degs1, Dio1,
Dmgdh, Dnajc9, Dstn, Dync1i2, Dyrk2, Eci3, Eef1b2, Eef1g, Eef2, Eif2ak1, Eif3h, Emc3, Epcam, Ephx1, Erp29, Etnk1, Ewsr1, Ezr, Fam20c, Farsb, Fbp1, Fbxw11, Fh, Fmo1, Folr1,
Fth1, Furin, Fxyd2, G0s2, G6pc1, Gabarap, Gar1, Gclc, Gclm, Gdi2, Ghdc, Git1, Gldc, Glmp, Glul, Glyatl2, Gnb1, Gpx2, Gpx3, Grpel1, Gstm1, Gstp1, Gucy1a1, Guk1, Hacl1,
Hcfc1r1, Herpud1, Hibadh, Higd2a, Hip1, Hmga2, Hmgb1, Hmgn1, Hnrnpa1, Hnrnpk, Hsbp1, Hspa5, Iah1, Ibsp, Id3, Idh3g, Il33, Inhbe, Katnbl1, Kcna2, Kctd9, Kdelr1, Kiaa1191, Klk1b3, Pnp,
Lamp1, Lamp2, Ldha, Ldhal1, Ldhb, LOC120102456, LOC690109, Lrp2, Lrpap1, Ltbp4, Lyplal1, Lyz2, Maf, Mag, Mast4, Mbd3, Mbtps1, Mdh2, Mecp2, Mfn2, Mgat3, Mgp, Micos10, Mif, Mpst,
Mrfap1, Mrpl17, Mrps16, Mrps28, Mrps31, Mrps35, Mrps5, Myh9, Nap1l1, Nat8f3, Ndfip1, Ndufa3, Ndufs2, Ndufs6, Ndufs7, Nherf1, Nlgn2, Nme1, Nme2, Npc2, Npm1, Nptxr, Nrep, Nsmce2, Oxa1l,
Oxnad1, Pabir1, Paics, Pbld1, Pcbp1, Pck1, Pcmtd2, Pecr, Perp, Pfdn2, Pgk1, Pgrmc1, Pklr, Pkp4, Pnpla2, Pc, Pon2, Ppfia4, Ppp1ca, Ppp1r1b, Ppp2ca, Ppp2cb, Ppp2r1b, Prdx1, Prdx2,
Prss8, Psma1, Psma6, Psmb4, Psmc5, Psmd2, Psmd3, Psmd6, Ptcd3, Ptpn11, Pts, Pttg1ip, Rab11b, Rab5if, Rack1, Rad23b, Raly, Ran, Rarres2, Rbp1, Rdh16, Rela, Rere, RGD1561181, Rheb,
Rida, Rmdn3, Rnasek, Rnf5, Rnps1, Rpl10, Rpl10a, Rpl29, Rps10, Rps17, Rps5, Rps8, Rraga, Rrp7a, RT1-Da, Sars1, Sc5d, Scn4a, Sdcbp, Sdhd, Sec11a, Sec31a, Selenbp1, Selenoh, Selenop,
Septin4, Slc22a2, Slc22a5, Slc25a3, Slc27a2, Slc37a4, Slc3a1, Slc4a4, Slc6a8, Slc7a12, Slc7a7, Slc7a9, Slc9a3, Slpi, Smad4, Smad5, Smtnl2, Snw1, Snx2, Sod2, Son, Spp1, Spp2, Ssr2, Stard7,
Stmn1, Sult1c2a, Tacr1, Tagln, Tagln2, Taldo1, Tceal9, Tff3, Tgm2, Thada, Timm23, Tmbim6, Tmed2, Tmem176a, Tmem205, Tmem248, Tnfrsf12a, Tnfsf12, Tns1, Tomm20, Tpm4, Tpt1, Trim28, Trip10, Trpc4ap,
Tsc22d1, Tsc22d4, Txnip, Ube2g1, UGT1A6, Umod, Upb1, Uqcrh, Vmp1, Vps29, Vps51, Wbp2, Wfdc2, Xylb, Ybx1, Ypel3, Ywhah, Zc3h15-ps3, Zfp638, Zfp746, Zmynd8

Down-regulated or lower (229):
Slc22a12, Acaa2, Rps6, Prp2, Cops6, Cops4, Rps15, Dnajc15, Anxa5, Emc10, Actl6a, Enpep, Ap2m1, Fahd2a, Akr1b1, Slc35b3, Map4k3, Bckdhb, Kifc1, Slc19a1, Immt, Psma5, Ola1, Pmpca, Fbln5,
Ccng1, Tbca, Prelid1, Tubb4b, Cnn3, Mrpl9, Slc25a30, Vegfb, Pacc1, RGD1565157, C13h1orf116, Eif2s1, Med11, Khk, Tnc, Acadl, Psmb7, Anxa1, Brox, Bend5, Mpnd, Lsm14a, Nipsnap1, Prph, Nit1,
Gpm6a, Mtarc2, B3galnt1, Sparc, Psmc2, Pkig, Ntmt1, Ankrd10, Pyroxd2, Calb1, Erlin1, Grn, Rbbp7, Fuom, Gsta3, Rhoc, S100a16, Pitpnb, Thnsl2, HIST1H4B, Abcb6, Rbbp6, Ndrg1, Nek7, Mrps33,
Rbis, Psmb3, Odc1, Acat1, Alas2, Bkgd, Cabin1, Dus1l, Tm9sf2, Aspa, Ostf1, Hao2, Cyp2e1, Ints14, Vdac2, Anpep, Pgcka1, Arl2bp, Igfbp5, Psph, Atp5po, Cul3, Eif5, Pah, Acsl4,
Manba, Rpl12, Ndufb5, Dcn, Gbe1, Tmed7, Chmp5, Retsat, Lhpp, Ndufb8, Dao, Hspa8, Pccb, Cdc50a, Naxe, Amfr, Timm8a1, Sptbn1, Faap24, Uba2, Rab11a, Use1, Emc2, Ccdc126, Ndufb11,
Laptm4b, Ankrd13c, Rpl6, Urod, Gstt3, Acy1, St3gal6, Arl6ip5, Mrpl28, Sdhb, Mrps7, Haao, Selenof, Diaph1, B3GNT1, Ctsh, Sephs2, Tmem256, Atp5mc3, Zdhhc16, Mrpl16, Cpeb4, Rps19, Ndufa5, Inmt,
Mmp9, Igfbp3, Akr1a1, Mal2, Tmem50a, Cdipt, Gsta2, Depp1, HIAT1, Itm2c, Sostdc1, Marcks, Acp2, Ankmy2, Ubl3, Popdc2, Tspan3, Atrnl1, Defb1, Zfp36l2, Fhit, Tmem204, Ivd, Alcam, Cwc27,
Chchd3, Osbpl9, H1f0, Zfp36l1, Samm50, Clk4, Atp5f1a, Tmem134, Echdc2, Bola1, Tcp1, Uty, Bnip3l, Sert1, C18h18orf32, Serf2, Pierce2, Kgd4, Osgin1, Smagp, Rab29, Psma2, Ccnl1, Fmc1, Comt,
Atp1b1, Sar1b, Dcxr, Cln6, Clybl, Rin2, Rab17, Rps20, Rpl23, Nr1h4, Galnt11, Mpc1, Src, Stt3b, LOC103690178, Ppp1r1a, Slc22a18, Msrb1, Wtap, Dnpep, Snrnp27, Nomo1, Ddc, Ammecr1l, Prodh2,
Cox14, Mpp1, Slc22a1, Yipf1
